BI-3406_SW 1088
Homo sapiens, Harmonizome dataset Tahoe Therapeutics Tahoe 100M Perturbation Atlas

BI-3406 perturbation in SW 1088 cell line (Tahoe Therapeutics)

Set type: drug perturbation
Association: gene-drug perturbation associations by differential expression of gene following drug perturbation
Measurement: gene expression by RNA-seq

Increased expression (100):
IGFBP3, TGFBI, B2M, VIM, HSP90B1, FN1, SERPINE2, HLA-B, EGFR, POTEF, ZC3HAV1, COL5A1, CXCL8, HLA-A, MYH9, CDH13, SPTBN1, VCL, PRSS23, FTH1, TIMP3, AKAP12, PDIA3, STC1, TMEM158,
EEF2, FLNA, HYCC1, COL6A1, P4HA1, IL6, PRELID2, ROBO1, TMSB10, SBF2, IGFBP7, RPS8, TNIP1, RPL11, TNS3, MAP4, PTMA, LDHA, RABGEF1, ZSWIM6, HNRNPC, ITGAV, LRRFIP1, KYNU, NR3C1,
KMT2C, LOXL2, SRRM2, RAI14, SEMA5A, HLA-C, TOP2A, SEMA3A, PDLIM5, HNRNPU, EIF1, FAM107B, RPS6, FBXL7, PLEC, LAMC1, CDH11, MYOF, MACF1, ABL2, PFKFB4, LOC112694756, NAV1, AUTS2, ZEB2,
RASAL2, INHBA, PDIA6, SEPTIN9, RPL3, NABP1, HSPA9, S100A10, LAMB1, LAMB3, L1CAM, FNIP1, EHBP1, CCDC88A, UBC, RACK1, ARHGAP24, FNDC3B, SCARB2, BSG, SND1, TPM3, RND3, YBX1, TPM2

Decreased expression (100):
- GAPDH (glyceraldehyde-3-phosphate dehydrogenase)
- COL1A1 (collagen type I alpha 1 chain)
- FAM13A (family with sequence similarity 13 member A)
- CYP1B1 (cytochrome P450 family 1 subfamily B member 1)
- NAMPT (nicotinamide phosphoribosyltransferase)
- CADM1 (cell adhesion molecule 1)
- TBC1D23 (TBC1 domain family member 23)
- KMT2E (lysine methyltransferase 2E (inactive))
- PHLDA1 (pleckstrin homology like domain family A member 1)
- HIF1A (hypoxia inducible factor 1 subunit alpha)
- H3-3B (H3.3 histone B)
- BNIP3L (BCL2 interacting protein 3 like)
- ANKRD17 (ankyrin repeat domain 17)
- MEF2A (myocyte enhancer factor 2A)
- SCD (stearoyl-CoA desaturase)
- ADM (adrenomedullin)
- OGA (O-GlcNAcase)
- PIAS1 (protein inhibitor of activated STAT 1)
- MBD5 (methyl-CpG binding domain protein 5)
- SEC23A (SEC23 homolog A, COPII component)
- ELL2 (elongation factor for RNA polymerase II 2)
- WDR26 (WD repeat domain 26)
- GPCPD1 (glycerophosphocholine phosphodiesterase 1)
- BIRC6 (baculoviral IAP repeat containing 6)
- DLG1 (discs large MAGUK scaffold protein 1)
- FLNB (filamin B)
- ARRDC3 (arrestin domain containing 3)
- PDPK1 (3-phosphoinositide dependent protein kinase 1)
- CD99 (CD99 molecule (Xg blood group))
- SDC4 (syndecan 4)
- SPARC (secreted protein acidic and cysteine rich)
- MARCHF6 (membrane associated ring-CH-type finger 6)
- PDE10A (phosphodiesterase 10A)
- BRWD3 (bromodomain and WD repeat domain containing 3)
- IKBIP (IKBKB interacting protein)
- BHLHE40 (basic helix-loop-helix family member e40)
- AP3B1 (adaptor related protein complex 3 subunit beta 1)
- ITGB1 (integrin subunit beta 1)
- EP300 (EP300 lysine acetyltransferase)
- ACSL3 (acyl-CoA synthetase long chain family member 3)
- SERPINE1 (serpin family E member 1)
- CTTNBP2NL (CTTNBP2 N-terminal like)
- EFNA5 (ephrin A5)
- ZNF292 (zinc finger protein 292)
- POMP (proteasome maturation protein)
- ESYT2 (extended synaptotagmin 2)
- UBE2O (ubiquitin conjugating enzyme E2 O)
- NDRG1 (N-myc downstream regulated 1)
- ADNP (activity dependent neuroprotector homeobox)
- RSF1 (remodeling and spacing factor 1)
- TXNIP (thioredoxin interacting protein)
- ANO6 (anoctamin 6)
- UBE2R2 (ubiquitin conjugating enzyme E2 R2)
- UBA6 (ubiquitin like modifier activating enzyme 6)
- MT1X (metallothionein 1X)
- PSD3 (pleckstrin and Sec7 domain containing 3)
- ZRANB2 (zinc finger RANBP2-type containing 2)
- ACVR1 (activin A receptor type 1)
- COL1A2 (collagen type I alpha 2 chain)
- TXNRD1 (thioredoxin reductase 1)
- CFDP1 (chromatin remodeling protein CFDP1)
- RLF (RLF zinc finger)
- IRF2BP2 (interferon regulatory factor 2 binding protein 2)
- STAT1 (signal transducer and activator of transcription 1)
- ZMYM2 (zinc finger MYM-type containing 2)
- TFDP2 (transcription factor Dp-2)
- TENT5A (terminal nucleotidyltransferase 5A)
- PPHLN1 (periphilin 1)
- MIER1 (MIER1 transcriptional regulator)
- KLF6 (KLF transcription factor 6)
- YME1L1 (YME1 like 1 ATPase)
- TM4SF1 (transmembrane 4 L six family member 1)
- MAP1LC3B (microtubule associated protein 1 light chain 3 beta)
- RSPRY1 (ring finger and SPRY domain containing 1)
- HPCAL1 (hippocalcin like 1)
- THOC2 (THO complex subunit 2)
- EIF4A1 (eukaryotic translation initiation factor 4A1)
- USP3 (ubiquitin specific peptidase 3)
- PRKAA1 (protein kinase AMP-activated catalytic subunit alpha 1)
- CCL2 (C-C motif chemokine ligand 2)
- RAB27A (RAB27A, member RAS oncogene family)
- NUP54 (nucleoporin 54)
- GPRC5A (G protein-coupled receptor class C group 5 member A)
- HIPK2 (homeodomain interacting protein kinase 2)
- CD109 (CD109 molecule)
- ZNF395 (zinc finger protein 395)
- UBE2B (ubiquitin conjugating enzyme E2 B)
- PPP2R3A (protein phosphatase 2 regulatory subunit B''alpha)
- IFI16 (interferon gamma inducible protein 16)
- PRKRIP1 (PRKR interacting protein 1)
- UBR5 (ubiquitin protein ligase E3 component n-recognin 5)
- HOOK2 (hook microtubule tethering protein 2)
- TNRC6A (trinucleotide repeat containing adaptor 6A)
- THRAP3 (thyroid hormone receptor associated protein 3)
- USP9X (ubiquitin specific peptidase 9 X-linked)
- PAG1 (phosphoprotein membrane anchor with glycosphingolipid microdomains 1)
- ARPC1A (actin related protein 2/3 complex subunit 1A)
- AKR1C1 (aldo-keto reductase family 1 member C1)
- NRBP1 (nuclear receptor binding protein 1)
- AP3S1 (adaptor related protein complex 3 subunit sigma 1)
